Organism: Rattus norvegicus
Source: Enrichr library DrugMatrix
Set type: genes differentially expressed in rat or human cells and tissues after a compound
Resource: https://ntp.niehs.nih.gov/drugmatrix/

Up-regulated or higher (306):
A2m, Aadac, Aadat, Abcb11, Acaa2, Acadl, Acadm, Acadvl, Acat1, Acp3, Adh4, Adhfe1, Adora1, Adra2b, Adss2, Auh, Aifm1, Akr1a1, Akr1c3, Akr1d1, Akr7a3, Aldh3a2, Aldh6a1, Anapc2, Aox1,
Apoa1, Asgr2, Asic3, Atp5f1a, Atp5f1c, Atp5mc1, Baat, Babam2, Bcap31, Bckdhb, Bex3, Bkgd, Bola1, Bsg, C17h6orf62-ps1, Capn15, Ccdc126, Ccng1, Cd14, Cd302, Cdo1, Cela1, Ces1c, Ces1e, Chmp5,
Chordc1, Churc1, Ciao2a, Cib2, Cltc, Cmbl, Cops9, Cox7b, Cpq, Cpt1a, Cr1l, Crym, Csad, Cth, Cxcl9, Cyb5a, Cycs, Cyp1a2, Cyp2a2, Cyp2c11, Cyp2c22, Cyp2c6, Cyp3a18, Cyp3a23-3a1, Cyp4f6,
Ddc, Decr1, Diaph1, Dio1, Dnaja2, Uox, Dnmt1, Dusp2, Eef1b2, Eif2s1, Eif2s2, Enpp2, Ephx1, Etf1, Etfb, Fabp1, Fabp7, Fahd2a, Fasn, Fbxw5, Fetub, Fgb, Fkbp11, Fmo1, G0s2,
Gamt, Gars1, Gc, Gch1, Gclm, Gdi2, Ghdc, Gk, Glyatl2, Gnmt, Gsta2, Gstm1, Gstt3, Gys2, Haao, Hacl1, Hadh, Hadhb, Hao2, Hikeshi, Hmgb1, Hnrnpk, Hprt1, Hsd17b10, Hsd17b12,
HSD3B, Hsd3b7, Hypk, Icam1, Ifngr1, Isca2, Itih3, Itih4, Katnbl1, Kcna2, Khk, Pnp, Lamtor2, Lamtor4, Ldha, Ldhal1, Ldhd, Leng9, LOC302085, Lrp1, Lypla1, Map2k5, Mbl1, Mcee, Mdh2,
Mgst1, Mif, Mogs, Mpc1, Mrpl16, Mrpl17, Mrpl32, Mrpl41, Mrpl53, Mrps11, Mrps16, Mrps33, Mrps5, Msrb1, Mtx2, Myd88, Ndfip1, Ndufa10l1, Ndufa5, Ndufaf8, Ndufb5, Ndufb7, Ndufs2, Ndufv2, Nedd8,
Ninj1, Nipsnap1, Nme2, Nnt, Nptxr, Nr1h3, Nrep, Nupr1, Orm1, Pabir1, Pacc1, Pah, Pbld1, Pcbp1, Pcca, Pemt, Perp, Pfkfb1, Pgap6, Pgrmc1, Pigr, Pld2, Pmpca, Pmvk, Pold4,
Polr2i, Ppcs, Prdx1, Prkd3, Proc, Prph, Psma2, Psmb3, Psmb4, Psmb7, Psmc1, Pxmp2, Pyroxd2, Rab29, Rai14, Ran, Rbbp7, Rbis, Rbm8a, Rdh10, Rdh16, RGD1309362, Rida, Rnase4, Rpl23,
Rpl32, Rpl35a, Rpl6, Rps10, Rps11, Rps19, Rps20, Rps5, Rps8, Rpsa, Rrp7a, Scarb1, Scp2, Sdc2, Sec23b, Serp1, Serpina3m, Serpina3n, Sh2b1, Shmt2, Slc10a1, Slc16a1, Slc22a1, Slc25a33, Slc37a4,
Slc7a12, Slpi, Smad5, Smim14, Smpdl3a, Sod2, Sparc, Spon2, Spp2, Srsf5, Stau1, Stmn1, Sult1a1, Sult1e1, Tacr1, Tbca, Tgoln2, Timm13, Timm21, Timm23, Timm8a1, Tln2, Tm9sf2, Tmem147, Tmem14c,
Tmem150a, Tmem176a, Tmem205, Tmt1a, Tmub1, Tnfsf12, Tram1, Trap1, Trnt1, Tsku, Tspan31, Ttn, Tuba1b, Txn1, Txnip, Ugdh, Ugp2, Ugt2b15, Upb1, Uqcrh, Usp14, Vmp1, Vps29, Vps51, Vrk3,
Vtn, Wfdc2, Xpo1, Yipf1, Ywhag, Ywhah

Down-regulated or lower (294):
Abcc2, Abhd2, Abi1, Acaa1b, Acly, Acox2, Acsl1, Acsl4, Acss2, Adh1c, Adipor2, Adora3, Ahcy, Akr1c14, Alb, Alcam, Ang, Angel2, Apcs, Apoa2, Apoa5, Apoc1, Apoe, Arhgef3, Arhgef7,
Aspg, Tat, Atf3, Atg101, Atp2b1, Atp5mc2, Atp5mc3, Atp5pb, Avpr1a, Azgp1, Bag3, Btbd2, Btg2, C1qb, C1qc, C4bpb, C9, Ca3, Canx, Cavin3, Ccdc80, Cd36, Cd63, Cdc42, Cdc50a,
Cdip1, Cebpa, CES5, Cideb, Clp1, Clu, Cnot8, Col4a1, Comt, Cops4, Copz1, Coq7, Cox5a, Cp, Cpb2, Cpd, Crat, Crb3, Creg1, Cxcl12, Cxxc5, Cyp2e1, Cyp51, Ddhd1, Ddx6,
Depdc5, Dgat2, Dmgdh, Dpp4, Dpys, Ebp, Eci3, Eef2, Egfr, Ehhadh, Ei24, Eif5, Enpep, Ephx2, Ethe1, F5, Fads1, Fah, Fbp1, Fcgrt, Fmo5, Fos, Ftcd, Fth1, G6pc1,
Gbe1, Gck, Gda, Gdf15, Gjb1, Glod5, Glul, Gne, Gnpnat1, Grhpr, Gsta3, Hacd2, Hal, Helz2, Hmga2, Hmgb2l1, Hmgcs1, Hpn, Hrg, Hsd17b2, Hsd17b6, Hspa5, Hspa8, Ibsp, Icam2,
Id2, Ier2, Il33, Inhbe, Inpp5b, Irf2bpl, Jpt2, Jun, Junb, Klf6, Klf9, Klkb1, Kmo, Lamp2, Lcat, Lhpp, Lman1, LOC120101643, LOC685548, Lrp6, Lrrc42, Macrod1, Med1, Mfsd2a, Mpnd,
Mrfap1, Msl2, Msmo1, Mst1, Mtarc1, Mtarc2, Mtdh, Myh9, Napa, Ndufb10, Ndufs7, Nf1, Nfib, Nlgn2, Nme3, Npc2, Nr0b2, Nr1h4, Nsdhl, Nsmaf, Ntmt1, Nudt21, Nudt4, Oaf, Onecut1,
Osgin1, Otc, P4hb, Papss2, Pck1, Pcsk7, Pdk4, Pecr, Pgam1, Pgap2, Pgk1, Pgrmc2, Phb2, Pkdcc, Pklr, Plaat3, Plbd2, Plg, Plk2, Plpp3, Pnrc1, Polg2, Pon1, Popdc2, Ppif,
Ppp1r3c, Ppp2r1b, Ppp3ca, Prlr, Prodh2, Psmd2, Psmg1, Pts, Pttg1ip, Pxmp4, Rack1, Rad23b, Rarb, Rarres2, Rbm48, Rcbtb2, Rdh7, Retsat, RGD1561181, RGD1565157, Rnf103, Rnf130, Rpl10a, Rpl12, Rpl29,
Rpl39, Rps17, Rps3a, Rras2, Rrbp1, Rtcb, S100a16, Sar1b, Sat2, Sc5d, Secisbp2l, Selenbp1, Serpina10, Serpina11, Serpina3c, Serpind1, Serping1, Sert1, Sft2d2, Sgta, Sigmar1, Slc22a18, Slc25a25, Slc25a30, Slc25a45,
Slc27a2, Slc39a8, Slc40a1, Smpd1, Snrnp25, Srd5a1, Srrm2, Srsf11, Stac3, Stap2, Stard10, Stt3b, SULT1C1, Sult2a1, Dst, Sumo3, Swi5, Sypl1, Tars1, Tcp1, Tdrd7, Tent2, Thnsl2, Tmed7, Tob2,
Tpcn1, Tpt1, Trib1, Trim28, Tubb4b, Unc5a, Unc93b1, Urah, Vegfa, Vkorc1, Wbp1l, Wbp2, Ybx1, Zbtb7a, Zfhx4, Zfp36, Zfp36l1, Zfp513, Znrf1

Gene set: Nimesulide-30 mg/kg in Corn Oil-Rat-Liver-3d
